Phenytoin (sodium)_HT-29
Homo sapiens, Harmonizome dataset Tahoe Therapeutics Tahoe 100M Perturbation Atlas

Phenytoin (sodium) perturbation in HT-29 cell line (Tahoe Therapeutics)

Set type: drug perturbation
Association: gene-drug perturbation associations by differential expression of gene following drug perturbation
Measurement: gene expression by RNA-seq

Increased expression (100):
NDRG1, TXNRD1, GCLC, PARP4, LOC112694756, GFPT1, MBNL2, NAMPT, HSPA5, HSP90AB1, PLEC, FRY, FBXO32, ANXA2, LDHA, HYOU1, HSP90B1, EEF2, HDLBP, TNFRSF10B, ESRP1, ERRFI1, SQSTM1, NFKBIZ, SAMD12,
KDM3A, FTH1, HSPA8, EEF1A1, AHNAK, DST, EIF4H, CAPRIN1, PDIA4, SND1, CCSER1, UGT1A6, ZNF292, ABHD2, CNOT12, ARHGEF12, ATF3, SRRM2, PIK3C2A, KMT2C, HNRNPA2B1, ARF1, YME1L1, LAMB3, SEC61A1,
ARF4, ARHGEF28, PCCA, CLINT1, FNIP1, RPL3, GOLGA2, GOLGB1, ATXN1, CALR, AGAP1, GNPDA1, CCNY, HOXB3, ICA1, ARFGEF3, NBAS, RAB11A, NCKAP1, SUCO, PTEN, FAM13A, JMY, RNF43, ST14,
TRPS1, CLTC, SF3B1, EXPH5, MCTP2, GOLGA4, RNF6, USP9X, SREBF2, PDZD8, CALU, SDHA, TNS1, PRKCE, ZMYM2, KDM4C, LCORL, GOLGA3, LPCAT1, NBEAL1, CDK8, ACACA, HERPUD1, PPP1R15A, BIRC6

Decreased expression (100):
PTMA, SLC12A2, RPS6, TMSB10, TNFRSF21, GAPDH, LOC102724023, MYH14, RPL23, BAIAP2L1, TPT1, TJP1, ST3GAL1, FTL, B4GALT5, RPS19, LAMA4, PITPNC1, SMAD3, ZSWIM6, RPS8, VCL, SERPINA1, EGR1, NFAT5,
RPLP1, BCL2L1, RPL35A, S100A10, RPLP2, TBL1XR1, GAREM1, GCNT3, TBC1D8, AREG, NTN4, B2M, ROCK2, WWC1, MYO1E, WASF2, LMO7, IMMP2L, SPRED2, RPL9, PTPN12, PPARD, PDLIM5, EPS8, STK24,
LRRFIP1, FLNB, CYP3A5, RAB7A, ABTB2, RPL34, RNF24, KLF10, RPS23, TRIB1, FOXO1, SGMS2, HMGB1, NAALADL2, RPL28, RPS24, SLC7A1, RPS27A, KLK10, SMURF2, ASTN2, RPS14, RPL5, RPS12, ETV6,
HSP90AA1, LIMA1, ID1, RPL18, JMJD1C, RPS21, RPL37A, SERF2, AKAP13, RPS25, RPL19, LATS2, GMDS, RPS13, RPL31, RPL36A, MYO1D, RPS11, CBX3, TAF15, NSMCE2, PPARG, B4GALNT3, VMP1, RPL12
